CPC006 HA1E 24H-niguldipine hydrochloride-10.0
Homo sapiens, Enrichr library LINCS L1000 Chem Pert

Set type: genes differentially expressed after treatment with a drug or compound
Resource: https://clue.io/

Up-regulated or higher (105):
- APOE (apolipoprotein E)
- NOTCH1 (notch receptor 1)
- HLA-DQB1 (major histocompatibility complex, class II, DQ beta 1)
- ATN1 (atrophin 1)
- SNCA (synuclein alpha)
- CEP76 (centrosomal protein 76)
- CRISP3 (cysteine rich secretory protein 3)
- CTF1 (cardiotrophin 1)
- CLASP2 (cytoplasmic linker associated protein 2)
- EDA (ectodysplasin A)
- ZC3H13 (zinc finger CCCH-type containing 13)
- PDGFRL (platelet derived growth factor receptor like)
- MSH6 (mutS homolog 6)
- CHRDL1 (chordin like 1)
- CCL25 (C-C motif chemokine ligand 25)
- FUS (FUS DNA/RNA binding protein)
- AMACR (alpha-methylacyl-CoA racemase)
- BMP3 (bone morphogenetic protein 3)
- CCHCR1 (coiled-coil alpha-helical rod protein 1)
- CLTA (clathrin light chain A)
- ADO (2-aminoethanethiol dioxygenase)
- CA4 (carbonic anhydrase 4)
- CCDC22 (CCC complex scaffolding subunit CCDC22)
- CDS2 (CDP-diacylglycerol synthase 2)
- FSHB (follicle stimulating hormone subunit beta)
- GUCY1B2 (guanylate cyclase 1 soluble subunit beta 2 (pseudogene))
- COL1A1 (collagen type I alpha 1 chain)
- ANKMY1 (ankyrin repeat and MYND domain containing 1)
- DTL (denticleless E3 ubiquitin protein ligase adapter)
- ASCL1 (achaete-scute family bHLH transcription factor 1)
- ALDH3A2 (aldehyde dehydrogenase 3 family member A2)
- JUN (Jun proto-oncogene, AP-1 transcription factor subunit)
- XPNPEP3 (X-prolyl aminopeptidase 3)
- HEG1 (heart development protein with EGF like domains 1)
- HFE (homeostatic iron regulator)
- BCAT2 (branched chain amino acid transaminase 2)
- KDM4B (lysine demethylase 4B)
- CRISP1 (cysteine rich secretory protein 1)
- CDK4 (cyclin dependent kinase 4)
- CBFA2T2 (CBFA2/RUNX1 partner transcriptional co-repressor 2)
- CACNA1D (calcium voltage-gated channel subunit alpha1 D)
- ASRGL1 (asparaginase and isoaspartyl peptidase 1)
- NRF1 (nuclear respiratory factor 1)
- TRIM2 (tripartite motif containing 2)
- GUCY1B1 (guanylate cyclase 1 soluble subunit beta 1)
- ACTL7A (actin like 7A)
- FAM174B (family with sequence similarity 174 member B)
- DLGAP4 (DLG associated protein 4)
- GPR12 (G protein-coupled receptor 12)
- GSDME (gasdermin E)
- RPS6KA1 (ribosomal protein S6 kinase A1)
- RHOV (ras homolog family member V)
- HDAC6 (histone deacetylase 6)
- DTNB (dystrobrevin beta)
- CA12 (carbonic anhydrase 12)
- DLGAP1 (DLG associated protein 1)
- CASP6 (caspase 6)
- DSG2 (desmoglein 2)
- EFNA3 (ephrin A3)
- FRS2 (fibroblast growth factor receptor substrate 2)
- GCM2 (GCM transcription factor 2)
- AKR1C2 (aldo-keto reductase family 1 member C2)
- JPT2 (Jupiter microtubule associated homolog 2)
- CYP2E1 (cytochrome P450 family 2 subfamily E member 1)
- ARHGAP28 (Rho GTPase activating protein 28)
- CRK (CRK proto-oncogene, adaptor protein)
- NAXD (NAD(P)HX dehydratase)
- RUVBL1 (RuvB like AAA ATPase 1)
- PLS1 (plastin 1)
- CIZ1 (CDKN1A interacting zinc finger protein 1)
- CACYBP (calcyclin binding protein)
- CLPX (caseinolytic mitochondrial matrix peptidase chaperone subunit X)
- GNB5 (G protein subunit beta 5)
- MAGOHB (mago homolog B, exon junction complex subunit)
- DLEC1 (DLEC1 cilia and flagella associated protein)
- CCDC144A (coiled-coil domain containing 144A)
- GRM7 (glutamate metabotropic receptor 7)
- PMAIP1 (phorbol-12-myristate-13-acetate-induced protein 1)
- EP400 (E1A binding protein p400)
- CPNE1 (copine 1)
- HERC5 (HECT and RLD domain containing E3 ubiquitin protein ligase 5)
- RMC1 (regulator of MON1-CCZ1)
- TRAP1 (TNF receptor associated protein 1)
- HELZ (helicase with zinc finger)
- PNLIPRP1 (pancreatic lipase related protein 1)
- BATF (basic leucine zipper ATF-like transcription factor)
- GMNN (geminin DNA replication inhibitor)
- ELP4 (elongator acetyltransferase complex subunit 4)
- PTK2B (protein tyrosine kinase 2 beta)
- CHRND (cholinergic receptor nicotinic delta subunit)
- BAX (BCL2 associated X, apoptosis regulator)
- RPL39L (ribosomal protein L39 like)
- GABRP (gamma-aminobutyric acid type A receptor subunit pi)
- CDK2 (cyclin dependent kinase 2)
- HELLS (helicase, lymphoid specific)
- STK10 (serine/threonine kinase 10)
- INTS3 (integrator complex subunit 3)
- ACP5 (acid phosphatase 5, tartrate resistant)
- BHLHE40 (basic helix-loop-helix family member e40)
- LMX1B (LIM homeobox transcription factor 1 beta)
- DNAJC9 (DnaJ heat shock protein family (Hsp40) member C9)
- ATAD2 (ATPase family AAA domain containing 2)
- DNMT3L (DNA methyltransferase 3 like)
- CALM1 (calmodulin 1)
- FZD9 (frizzled class receptor 9)

Down-regulated or lower (60):
- ACTL8 (actin like 8)
- ADAMTS7 (ADAM metallopeptidase with thrombospondin type 1 motif 7)
- AKT1 (AKT serine/threonine kinase 1)
- ANXA11 (annexin A11)
- APBB1 (amyloid beta precursor protein binding family B member 1)
- APOA1 (apolipoprotein A1)
- APPBP2 (amyloid beta precursor protein binding protein 2)
- ARID5B (AT-rich interaction domain 5B)
- ASIC2 (acid sensing ion channel subunit 2)
- ATP5MJ (ATP synthase membrane subunit j)
- BCLAF1 (BCL2 associated transcription factor 1)
- BTD (biotinidase)
- C11orf71 (chromosome 11 open reading frame 71)
- CCDC59 (coiled-coil domain containing 59)
- CCL5 (C-C motif chemokine ligand 5)
- CDH6 (cadherin 6)
- CDKN2D (cyclin dependent kinase inhibitor 2D)
- CERS4 (ceramide synthase 4)
- CETN2 (centrin 2)
- CHRNA3 (cholinergic receptor nicotinic alpha 3 subunit)
- CHRNA4 (cholinergic receptor nicotinic alpha 4 subunit)
- CILP (cartilage intermediate layer protein)
- COX7C (cytochrome c oxidase subunit 7C)
- CRABP1 (cellular retinoic acid binding protein 1)
- CTAGE11P (CTAGE family member 11, pseudogene)
- CTDP1 (CTD phosphatase 1)
- CTNNAL1 (catenin alpha like 1)
- CUL9 (cullin 9)
- DDX5 (DEAD-box helicase 5)
- DKK3 (dickkopf Wnt signaling pathway inhibitor 3)
- DNAH17 (dynein axonemal heavy chain 17)
- DNAH6 (dynein axonemal heavy chain 6)
- EBLN2 (endogenous Bornavirus like nucleoprotein 2)
- GPR63 (G protein-coupled receptor 63)
- ISL1 (ISL LIM homeobox 1)
- ITGB3BP (integrin subunit beta 3 binding protein)
- KCTD5 (potassium channel tetramerization domain containing 5)
- LAMB4 (laminin subunit beta 4)
- LHCGR (luteinizing hormone/choriogonadotropin receptor)
- MCUR1 (mitochondrial calcium uniporter regulator 1)
- MPP3 (MAGUK p55 scaffold protein 3)
- NOLC1 (nucleolar and coiled-body phosphoprotein 1)
- POP4 (POP4 ribonuclease P/MRP subunit)
- PRCP (prolylcarboxypeptidase)
- PTPRC (protein tyrosine phosphatase receptor type C)
- RAB11B (RAB11B, member RAS oncogene family)
- RETREG2 (reticulophagy regulator family member 2)
- REX1BD (required for excision 1-B domain containing)
- RGS2 (regulator of G protein signaling 2)
- SLC35F2 (solute carrier family 35 member F2)
- SLC5A6 (solute carrier family 5 member 6)
- STAMBP (STAM binding protein)
- TSKU (tsukushi, small leucine rich proteoglycan)
- TSPAN3 (tetraspanin 3)
- WNT7A (Wnt family member 7A)
- WSB2 (WD repeat and SOCS box containing 2)
- WWC2 (WW and C2 domain containing 2)
- XBP1 (X-box binding protein 1)
- ZNF768 (zinc finger protein 768)
- ZNF79 (zinc finger protein 79)
